Organism: Mus musculus
Source: KEA3, kinase perturbations GEO library
Content: genes that change after a single kinase is perturbed (GEO study)

Genes (257):
Morf4l1-ps1, Acta2, Actg1, Actg2, Actn1, Adamts5, Ahnak, Ajuba, Aldh1l2, Amotl2, Anxa1, Anxa3, Ap2m1, App, Arl2bp, Arl5a, Arl6ip5, Asns, Aspn, Atf5, Bgn, Birc5, Cald1, Calu, Capn2,
Cav1, Cavin2, Ccdc80, Ccn1, Ccn2, Ccn4, Ccn5, Ccna2, Ccnd2, Cd109, Cd34, Cdc20, Cdc42ep3, Ckap4, Cks2, Cnn1, Cnn2, Cnn3, Col11a1, Col12a1, Col1a1, Col1a2, Col3a1, Col4a1, Col4a2,
Col4a5, Col5a1, Col5a2, Col6a1, Col6a2, Col6a3, Col8a1, Cpe, Crim1, Crlf1, Crtap, Csf1, Csrp1, Csrp2, Cst3, Cthrc1, Cxcl12, Cyb5r1, Cyb5r3, Cyp1b1, Dad1, Dap, Ddah1, Ddb1, Dkk3,
Dlk1, Dpysl3, Dstn, Dusp1, Efemp2, Egr1, Eif3e, Emc2, Emp3, Erdr1x, Ero1a, F2r, Fabp5, Fam114a1, Fat1, Fbln5, Fbn1, Fez2, Fhl1, Fkbp10, Fkbp9, Flna, Fscn1, Fstl1, Gadd45g,
Galnt18, Gars1, Gask1b, Gjb2, Gjb3, Sap18b, GM19558, Zfp469, GM3601, Gm4076, Gm5526, Gm6402, Gpr176, Gsn, H1f0, H2ax, Hacd4, H2ac23, Hs6st2, Hspa1b, Id3, Igfbp7, Il1rn, Ilk, Irs1,
Irx3, Itgb5, Itm2a, Kdelr1, Kdelr2, Klf4, Kpna2, Laptm4a, Lars1, Lgalsl, LHFP, Lox, Loxl1, Ltbp2, Lxn, Maged1, Man2a1, Marcks, Mcam, Mdfic, Me1, Mfge8, Mgp, Mki67, Mmp2,
Msrb3, Myh9, Myl6, Myl9, Myo1c, Nars1, Nedd4, Nfix, Nptn, Nrep, Nuak1, Oat, Oaz1, Ogn, P3h4, P4hb, Parva, Pcdh19, Pcolce, Pcolce2, Pdgfrb, Pdgfrl, Pdia5, Pdlim1, Pgrmc1,
Phlda3, Phldb2, Plk2, Plpp1, Pmepa1, Polr2l, Postn, Ppib, Ppic, Prnp, Prrx2, Prss23, Psat1, Psph, Ptms, Ptn, Ptx3, Pycr1, Rbbp7, Rcn3, Rdx, Rexo2, Rhob, Rhoj, Rnd3,
Rpa1, Rpl22l1, Rpl4, Rrm1, Rspo2, Rsu1, S100a11, S100a4, S100a6, Sdc2, Sec31a, Septin11, Serpine1, Serpinf1, Serpinh1, Sertad4, Sfrp2, Slc25a4, Slc29a1, Slc39a7, Slc3a2, Slc7a5, Smad6, Smoc2, Snx7,
Sparc, Spry1, Srm, Srsf5, Tagln, Tdg, Tgfb1i1, Tgfb3, Thbs1, Thbs2, Timp2, Timp3, Tmbim1, Tmem119, Tnmd, Tpm1, Tpm2, Tpm4, Fam98a, Tspan4, Tuba1a, Tuba1b, Tubb5, Txndc5, Ube2c,
Unc5b, Uqcrc1, Vcl, Vcp, Vgll3, Vkorc1, Zmpste24

Set: SRC OVEREXPRESSION MOUSE GSE15161 SAMPLE 2015
